# Megestrol_A-172

Organism: Homo sapiens
Source: Harmonizome dataset Tahoe Therapeutics Tahoe 100M Perturbation Atlas
Set type: drug perturbation
Association: gene-drug perturbation associations by differential expression of gene following drug perturbation
Measurement: gene expression by RNA-seq

Megestrol perturbation in A-172 cell line (Tahoe Therapeutics)

Increased expression (100):
DCBLD2, FBN1, SPARC, DST, MX2, ZBTB20, STAT1, IFIT3, RSAD2, CD44, ZC3HAV1, GLIS3, COL5A2, LOXL2, COL8A1, IFIT2, COL1A2, SOD2, PARP14, B2M, NHS, PSD3, RNF213, SCD, MEIS2,
FRMD5, SAMD9, NAV1, EIF2AK2, IQGAP1, AKT3, DIRAS3, IFIH1, FBXL7, RIGI, SP100, LOX, CRIM1, HLA-B, SPTBN1, ABCA1, ANKIB1, EXT1, SH3KBP1, EHBP1, MAP1B, KLF7, TNIP1, PTMA, FNDC3A,
SPAG9, ANXA2, PGK1, VEGFC, ITPRID2, GULP1, IFITM1, NFE2L1, WWTR1, IFI16, ARL15, SQSTM1, MAP4, JAZF1, TFPI, HLA-E, LPP, WARS1, XRN1, SVIL, GPC6, MAP4K4, DDX60L, ATP13A3, RAI14,
TPM1, RPS6KC1, ITGB1, SFTPA2, SAMD9L, HNRNPU, ASH1L, AOPEP, ZNFX1, CDK6, VIM, KDM3A, OPTN, FNDC3B, DPYSL3, VPS13C, DKK1, TPR, PKM, NFAT5, ADAM9, LAMB1, SRRM2, SLFN5, SERPINE2

Decreased expression (100):
TMSB10 MT2A GAPDH CDH13 NDRG1 DLG1 ADAMTS6 ABI3BP MT1X RPS6KA2 EFNA5 SLC39A11 KCNMA1 AHNAK PBX3 SIPA1L3 CSTB PODXL ERRFI1 EGFR FLT1 CACNA2D3 S100A6 S100A4 P4HB
LOC112694756 ANKRD11 TMSB4X COL5A1 RPL32 PFN1 SERPINE1 RPL26 GBE1 HSP90AB1 ELL2 CDC42EP3 HSPA5 DGKG BHLHE40 RPL37A GPRC5A SUCNR1 TMEM158 RPS17 RPL23 ITGA5 RPL34 CYTH3 PYGL
BSG SEPTIN9 RPS19 RPL12 TRAM2 ERO1A ADARB1 C12orf75 ZFP36L1 IGFBP3 RPS24 RPL35 ACER3 RPS23 GNAI2 PRKAG2 RPS12 RPL36 COTL1 RPLP0 GNB2 ZEB1 RPS15 BACE2 LGALS1
MSI2 RAI1 RPS5 S100A10 F3 FLNB GARS1 PIEZO1 RPL28 RPS3 SEC61G NR1D1 ANKRD30B ANXA1 TM4SF1 FSTL1 MACF1 GNAS RPS21 FOSL1 GALNT18 NUCB2 ANKRD12 PPDPF AHNAK2
